Organism: Homo sapiens
Source: KEA3, L1000FWD kinase drug targets library
Content: genes that change under drugs that target the kinase (L1000)

Genes (464):
ABCG1, ABHD10, ABR, ACOX2, ADAM19, ADAM8, AGR2, AGT, AHSG, AKR1C1, AKR1C2, ALDH1A1, ALDH1A3, ALDH5A1, AMFR, AMPD3, ANK3, ANKRD46, ANO1, ANP32A, ANP32E, ANXA1, ANXA4, APLP2, ARAP2,
ARHGAP29, ARHGEF2, ARPP19, ASF1B, ASPM, ASS1, ATAD2, ATF4, ATP9A, AURKA, B3GNT2, B9D1, BAG3, BCL3, BCL7B, BGN, BHLHE40, BIRC5, BMAL2, BMP2, BTG1, BUB1, CA2, CACNB3, CALML5,
CALU, CAP1, CARD10, CBR1, CCN1, CCNA1, CCNA2, CCNB2, CCND1, CCNF, CCNG2, CCT2, CD52, CD55, CD58, CD59, CD9, CDC25A, CDC25B, CDCA3, CDCA8, CDCP1, CDH3, CDK1, CDK17,
CDK7, CDKN1A, CDKN3, CEACAM5, CENPA, CENPE, CEP55, CETN3, CHEK2, CIT, CKAP2, CLDN4, CNIH4, CNN3, CNPPD1, COL3A1, COL4A1, COL4A2, COL9A2, COX11, COX7A1, CRABP1, CRIP1, CRIP2, CSGALNACT1,
CSNK1E, CSTB, CSTF2T, CTSB, CUX1, CXCL2, CXCL3, CXCL5, CXCL6, CXCL8, CXCL9, CYTH1, CYTIP, DACH1, DCT, DDC, DDIT3, DDR1, DDX3Y, DENND5A, DEPDC1, DHCR24, DHCR7, DHRS2, DHRS7,
DKK1, DLC1, DLGAP5, DLK1, DNAAF2, DNAJA1, DNAJB1, DNAJB2, DPT, DSG3, DUSP1, DUSP5, DUSP8, EDNRB, EEF1E1, EFNA1, EIF1, ELF4, EMP1, EP300, EPB41L2, EPS8L2, EZR, F11R, FABP1,
FABP6, FARSA, FEN1, FLNB, FOXG1, FRMD4B, FSCN1, FST, FTH1, FUS, FXYD6, FZD2, FZD7, G3BP1, GATM, GCDH, GLCE, GNG11, GOLGA8A, GPR137B, GPX2, GRB10, GREB1, GSTM3, GSTP1,
GTF2IRD1, H2AX, H3-3B, HAPLN1, HBB, HBP1, HES1, HLA-E, HLF, HLTF, HMGB3, HMGCS1, HMGN3, HMMR, HMOX1, HNRNPA3, HNRNPD, HSDL2, HSPA1A, HSPG2, IDH2, IDI1, IDS, IER3, IFRD1,
IGF1, IGFBP3, IGFBP6, IGKV4-1, IL1A, IL1B, INHBA, IRF7, ISG15, ISG20, ISOC2, ITGA10, ITGA5, ITGB4, ITPR3, JAG1, KCNJ15, KCNK1, KCTD12, KDM5D, KIF11, KIF20A, KIF23, KLF13, KLF6,
KLF7, KLHL21, KRT14, KRT16, KRT17, KRT6A, KRT6B, KRT7, LAMA3, LAMB3, LAMC2, LBR, LEF1, LGR5, LIPA, LMNB1, LMNB2, LPL, LRP10, LRRFIP1, MAD2L1, MAFB, MAFF, MAFG, MAGEA3,
MAPKAPK3, MBNL2, MCAM, MCM10, MCM4, MEIS2, MFAP4, MFAP5, MGLL, MICAL2, MICALL1, MID1, MINK1, MKI67, MLANA, MME, MMP7, MMP9, MNT, MSH2, MSH6, MSMO1, MSN, MT1M, MTUS1,
MVP, MYB, MYBL1, MYCL, MYO1C, MYO1E, MYO6, NCOR2, NDC80, NDRG1, NEBL, NEIL3, NEK2, NET1, NFKBIA, NOAZFP, NOLC1, NPC1, NPEPPS, NSD2, NTS, NUPR1, NUSAP1, OIP5, OLFM4,
OLFML3, OPTN, OSBPL10, PARP1, PBK, PBX1, PCCA, PCDH9, PDE2A, PDGFA, PDGFD, PDLIM5, PEG10, PEG3, PFKP, PIEZO1, PIK3C2B, PKP2, PLAU, PLAUR, PLK1, PMEL, PMEPA1, PODXL, POLD4,
POSTN, POU2AF1, PPARD, PPARG, PPBP, PPP1R3C, PRKCH, PRMT1, PRPS1, PRSS23, PRSS8, PSAT1, PSIP1, PTGS2, PTPN12, PTPRE, PTTG1, RAB9A, RAC1, RAD51C, RALGDS, RANBP6, RAP1GAP, RAP1GAP2, RELB,
RET, RFC3, RGS10, RHOBTB3, RHOC, RIDA, RIOK3, RNF19B, RNF24, ROBO1, RPS4Y1, RRAGC, RRAS2, RRM2, RUVBL1, RUVBL2, S100A11, SAT1, SCD, SCML1, SDC2, SDF2L1, SEC14L1, SEL1L3, SELENOW,
SEPHS1, SERPINB1, SERPINF1, SGK1, SHB, SIGMAR1, SKP2, SLC25A36, SLC39A4, SLC44A4, SMURF1, SNRPD1, SOD2, SORL1, SOX4, SPAG6, SPAG9, SPC25, SPDL1, SPHK1, SPINK5, SPOCK1, SPRR1B, SPRY1, SPTSSA,
SQLE, SQSTM1, SRI, SSR1, SSX2IP, STIP1, STK10, STK26, STX1A, SUB1, SWAP70, SYT11, TAGLN, TAGLN2, TANK, TCIRG1, TF, TFF1, TGFA, TGM2, THBD, TLE1, TLE3, TLK2, TM4SF1,
TMBIM1, TMEM204, TMEM87A, TMEM97, TMPO, TNIP1, TOP2A, TPP1, TPX2, TREM1, TRIP13, TSEN2, TSPAN8, TSPO, TUBG1, TYRP1, UBE2S, UGDH, UMPS, UPP1, VAT1, VEGFA, VNN1, VPS37B, VRK1,
WDR3, WDR77, WIF1, WSB1, WSB2, WT1, XIST, XYLT1, YKT6, ZBTB18, ZC3H13, ZNF264, ZNF365, ZNF430

Set: PI4KA.PIK3CA.PIK3CD.PIK3CG.PLK1.PRKDC ASG001 PC3 6H:BRD-A75409952-001-05-7:10
